Set: KRAS
Organism: Homo sapiens
Source: Harmonizome dataset CM4AI KOLF21J CRISPRi Gene Perturbation Atlas
Set type: gene perturbation
Association: gene-gene perturbation associations by differential expression of gene A following perturbation of gene B
Measurement: gene expression by RNA-seq
Kirsten rat sarcoma viral oncogene homolog. This gene, a Kirsten ras oncogene homolog from the mammalian ras gene family, encodes a protein that is a member of the small GTPase superfamily. A single amino acid substitution is responsible for an activating mutation. The transforming protein that results is implicated in various malignancies, including lung adenocarcinoma, mucinous adenoma, ductal carcinoma of the pancreas and colorectal carcinoma. Alternative splicing leads to variants encoding two isoforms that differ in the C-terminal region. [provided by RefSeq, Jul 2008] (NCBI Entrez Gene Database, 3845)

Increased expression (308):
BBS12, TENT5C, SLC5A11, TXLNB, PSD4, METTL2A, TUBB1, PAX6, ANKRD61, SALL4, CCDC68, FAM107A, UTS2B, SP100, C19orf84, ETV7, XK, DNAI7, C16orf54, NR4A3, MPZ, PAG1, NPIPA7, ARHGDIG, H2BC8,
SIX3, RSPH9, NPR2, TSPAN16, SERPINA10, LAPTM5, TNFRSF13B, SLC46A3, IGFL3, CYTIP, EGFL6, NOTO, POLA1, LURAP1L, EGFLAM, BBC3, FAM167A, OR52H1, FGF21, RAB9B, LRRD1, P3H3, PDE6C, CNTNAP4, AKR1C2,
ADRB2, DIRAS3, C19orf38, TRPV5, CA9, IGF2BP3, CPB2, RLN1, SOWAHB, HIPK1, CDK13, TAS2R13, PTGS1, CIITA, EP300, ADAMTS15, PCDHB1, MILR1, HORMAD1, NCF2, SYNPO2L, RIMBP2, TIAM2, LRRC59, DAPP1,
ARHGAP30, HSD3B7, MYO1A, FAM240C, HTD2, SEPTIN2, BCL11A, CCER1, TRPC7, ZNF222, STMN4, COMMD2, ASB9, GPR37L1, ZNF267, GATA5, KL, RNF183, LOC122539214, MINAR2, CPNE8-AS1, KIF1C-AS1, SPMIP8, DEFB109B, PRRT1B,
PNMA8C, LOC122526780, H3-7, H4C13, TERB1, SPDYE9, SPACDR, FHIP1A, CABCOCO1, CNTN3, ZAR1L, FRK, ULBP3, CKM, COL6A6, DAO, VSX2, FOSL2, IRF5, C1orf87, ZFP28, IFIT2, SPSB3, FAM153A, P2RY6,
P2RY8, NPNT, ZNF575, ARHGAP15, SAMD11, IL1R1, S100G, FOXI2, KLRF1, ZAN, RNF113B, MRS2, REC114, TLR7, BRSK2, NHLRC4, RABEP1, NEO1, ACKR2, KCNA6, EFCAB3, ZDHHC11B, NAALADL2, CRYBB2, LCN1,
MAP3K19, WFDC1, NPHS2, HUS1B, C22orf42, DRD3, RGS11, NOG, CLIC2, ANKRD31, TBC1D26, FZD9, MAPK11, IL12A, SERPIND1, DCAF12L2, C17orf107, LRRC43, KCNK2, KRTAP5-10, BRDT, C2CD4D, CDYL, TMEM139, SEL1L2,
LY6G6D, GFY, POU4F1, PCDH20, DYNC1I2, CLEC18B, TTC22, ADRA2B, BHLHA15, GOLGA8N, CCDC178, LHX5, CDIP1, ADGRD1, KCNN4, TEX19, EGR3, ABCA9, SERPINI2, PRR35, TF, ACSBG2, HTR1B, PDCD1LG2, LY9,
CTSE, RPA1, TMEM88, NFE2, AKR7A3, ALDH1A2, TMPRSS15, HTR4, PTPN9, CLCNKB, HIGD1C, PFAS, MNX1, PRICKLE4, BANF2, LOXL4, TAS2R43, SHBG, CORIN, OSER1, TFCP2, TPH1, EPHB3, SLC22A9, TIE1,
GPBAR1, VTCN1, PLGLB2, MYL5, PUM2, NMUR1, CARD9, PIK3R6, BTBD16, PRSS22, CIB4, ANXA1, TK1, ECE1, CYFIP1, ERGIC1, ACSL3, CEP112, NTM, N4BP1, MSMO1, RABGAP1L, FANCM, WDR76, ADAMTS10,
SAMD8, SAXO1, CBFB, RAB3IL1, IFFO1, STAC3, MLLT10, GPHN, MCF2L2, ZNF416, CSNK1D, PRUNE2, TTC38, ABCB10, TOB1, TENM3, SANBR, GDAP1, BAK1, ASTN1, METAP1, AKR7A2, VRTN, FSTL4, PTPN1,
MLLT6, CUZD1, LEPR, NUDT3, NXN, TRIM2, EIF4H, CLCN6, TMTC2, UBE2K, SPOP, CAVIN3, PCSK6, KANK1, RILP, ZNF134, SDC1, FPGS, EHBP1, IFT122, FMR1, CDR2, GTF2F2, DENND5A, TNIP2,
ZFP36L1, CKAP4, DDX55, NPTX2, NOMO1, CEP89, RPS27L, ARHGEF9

Decreased expression (164):
LTBR, SPMIP6, MED18, SCX, TANGO2, SYDE1, USF1, GP6, TMEM74, KRT7, DACT2, CCDC30, PRPS2, ETV4, GABPB2, TMEM37, ESS2, TEPSIN, TLE5, PATL2, CHMP4C, GSTK1, STMP1, EXOC3L2, HS3ST2,
RBM39, GTF2A2, DCST2, NCS1, MTAP, ATP8B4, JKAMP, NUDT15, LARP4, TLN1, ATP5MC1, ETFBKMT, EVPL, NDUFB2, SH2D5, FAM194C, AKAP14, GLIPR1L2, C17orf113, CLTA, PPP2R5B, PTPRN, POLR2J3, MRPL4, SCN7A,
HPCAL4, LRRTM1, TGFBR3, CSMD3, ZBTB42, CLDN19, PKD1L3, ZDHHC2, ZNF680, PLIN3, SPAG4, HAPLN2, SPDYE2B, AMFR, RUFY2, C2, MROH8, RPS23, KLF4, FAM222A, MAMDC4, PRKCSH, TLL1, CHMP2A, SLC14A1,
TYMS, MOK, RSAD2, PSMB6, NPM2, AMER1, SYTL5, SPDL1, RFC3, NAPRT, MYH7B, CDH26, SLITRK3, MYO3B, AP5Z1, TNIK, PRELID3A, SRSF2, ATP5MF, DHDDS, ALCAM, TOMM34, ITGA2, PARPBP, FDXACB1,
ZNG1F, C11orf98, TSSK3, MAT1A, C1QTNF3, TTC21A, EXOC8, HPCA, TFPI2, IAPP, PSME1, JMY, SLC16A13, NUDT21, SETMAR, TMSB15A, CCDC102B, SCG3, SLCO4C1, C2orf15, CACNG7, VKORC1, NUMB, ZNF320, RAB19,
EIF2B2, GAS1, CAPNS1, CPSF6, ETS1, DSG2, HBQ1, UBE2H, HMGN2, ANKRD36, SFXN1, LIAS, LMAN2, KRAS, GLT8D1, ARK2C, WBP4, TSLIG2, ACBD7, TRMT2B, PRPF6, ETFB, ZNF776, DNAAF2, TEKTIP1,
ARHGAP40, TMEM200B, PLA2G2C, LMOD1, KLC3, FAM43A, SNAP25, CRLF2, GABRA4, CLK2, KDELR1, RNF135, SYNPO2, NUCB1
